Set: Mir-19 Protects Myocardium Infarction GSE126888 1
Species: Mus musculus
Database: Enrichr library RNAseq Automatic GEO Signatures Mouse
Study: GSE126888
Set type: genes differentially expressed between conditions of a GEO RNA-seq study

Up-regulated or higher (250):
Tssk4, Card14, Cebpe, Thbs3, Cdc45, Gm9821, Cfap410, Yjefn3, Irf2bp1, Rs1, Gm4956, Cdkal1, Tmem82, Ezr, Prr18, Zxda, Gm10277, Uba52, Trpv4, Sfpq, Pde4c, Rfx1, Kcnq4, Rps4l, Akr1cl,
Slc15a2, Hexim2, Tmem107, Fas, Kcna1, Ugt1a6b, Wwox, Tead2, Zfp811, Syt3, Hey1, C1ql1, Klrb1a, Acot1, Kif6, Lrg1, Sema6c, Anxa11, Rps2-ps10, Glt8d2, Foxd3, Rwdd3, Gm21748, Frat1, Tube1,
Shank3, Rbis, Pkmyt1, Slc38a4, Cacna1h, Mme, Zfp575, Agpat1, Aplp1, Gm15501, Gata2, Alyreffm1, Bacc1, Snrnp35, Cacna1a, Tle2, Dpep1, Naa10, Dnal4, Syngr1, Gstz1, Asphd1, Aspa, Acot11, Stmn2,
Tmem72, Ung, Gpn3, Pcsk2, Dctpp1, Nos3, Zfp94, Grcc10, Tmem106c, Trmt5, Gsn, Clmn, Lbp, Gm10177, Hscb, Cby1, Sox12, Rfx2, Ndrg3, Hmgcs2, Gm2011, Htra3, Podxl2, Gm12918, Snhg11,
Aldh2, GM21860, Akr1c19, Kifc2, Lrrc7, Cbr2, Atp5if1, Exosc4, Lzts2, Naprt, Gtf2ird2, Fdft1, Nptxr, Ercc2, Ypel4, Ubald2, Cbr1, Prcc, H4c18, Lsm7, Dedd2, Clk4, Cideb, H2ac13, Slc26a10,
Slc23a1, Phf21b, Zc3h3, 4933428G20Rik, 4930562C15Rik, Thra, Myl6b, H2az2, Bcdin3d, Enkd1, Gm45140, Ces2b, Dgka, Cimap1b, Cntn1, Pacrg, Akirin2, Fmo1, Mmab, Capn15, Cntfr, Slc7a4, Tmem258, Rps27rt, Xrcc3,
Rnf225, Tmie, CAAA01147332.1, Erdr1x, Nmnat2, Crhbp, Slc27a1, Med16, Cnih2, Shox2, Col6a6, Pnrc1, Grin2c, Slc25a28, Ccl24, Cebpb, BC030499, Rpl10-ps6, Hapln4, Hdac11, Epop, Prss53, AI464131, Sox17, Igha,
Samd1, Cops4, Cenpm, Slc10a1, Pcdhgb8, Tmem265, Fmo2, Clec3b, Cabp1, Rab6b, Sppl2b, Sec61g, 9130230L23Rik, Plet1, Capn12, Ggt5, Pop5, Cdkl3, Mmp15, Fam221b, Carmil3, Dynlt1c, Rnf217, Smpd2, Bmal1,
B3gat3, Dnajc19, Dnah14, B430218F22Rik, Sema3g, Ryr3, Tbx3, Sema6b, Ethe1, Krt14, Erg28, Kxd1, Cfap97d2, Eme1, Nudt14, Prdm8, Prickle3, Ube2t, Cd163, Gm10638, Cdk3, Igdcc4, Scrn2, Slc43a1, Maz,
Kcnmb4, Camk2n2, Frmpd3, Pold2, Nrxn2, Fam117b, Sars2, Sox13, Snrpd2, Taf4, Proser3, Clstn2, Gjc3, Hrh1, Lsm12, Evpl, Nrip2, Plekhf1, Klf2, Lgals4, Npas2, Ptov1, Tbx6, Dot1l, Klhl13

Down-regulated or lower (250):
Mndal Tent5b Sv2b Bcl6 Slfn1 9930111J21Rik2 H2-Aa Ctsw Klra8 Ddx60 Tnfrsf11b Irgm2 Tmem62 Nes Col8a1 Parp9 Plk2 Cxcr6 Epsti1 Pcdhgb2 H2-T23 Samtor Ifih1 Cnn1 Slfn8
Sp100 Serpinb9 Cmpk2 Slc24a2 Il10ra Prr5l Pou2f2 Gm42715 Cx3cl1 Slamf9 Plekha3 Sh2d1b1 Slfn10 H2-Eb1 Gm15446 Tbx21 Gm43302 Ppfia4 Ms4a4c Gvin1 Igsf9 Irf9 Pcdhga10 Klra2 Klhl18
Mpzl3 Gna14 Cxcl9 Rsad2 Tnfsf8 Trim30a Csf1 Inhba Ifi209 F2rl1 Tap1 Gzma Gm5431 Akap5 Psmb9 Ipcef1 Thbs4 Lrp8 Gm9794 Gm29609 Bdkrb2 Defa17 Oas1a Gbp7 Sprr1a
Ccl8 Stat1 Muc15 Il2ra Cd74 Nkg7 Rnase6 Col4a5 Gbp9 Zbp1 Bst2 Fbln5 Cd300ld3 Ifi213 P2ry10 Tgfb2 Stat2 Sp110 H2-Ab1 Ly6c2 Trac Slit2 Col8a2 Oas1g Slc1a6
Tlr9 Slfn4 Gvin2 Zfp185 Phf11d Fjx1 Rflnb Fcrl5 Rigi Usp18 Shisa3 Ifit1 Gvin4 H2-Oa Oas1b Zdhhc2 Nlrc3 Gvin3 Mx2 Stbd1 Agrn F830016B08Rik Gm3739 Wfdc18 Siglec1
Insc Adar H2-Q4 Slc2a1 Gm4841 Iigp1 Mmp24 Oasl1 Trim30d Nkd2 Trim30b Rnf213 Gm12250 Prkg1 Rtp4 Col4a1 Map2k1 Trim34a Ifi44 Pak3 Ciita Cd24a Ifi27l2a Cd7 BC147527
Kmo Clec4a1 Syndig1 Klrk1 Irf7 Tmeff1 H2-Q6 Il1rap H2-Q5 Ccr2 Atp8b1 Lrrc32 Thsd4 Oas2 Ifit1bl1 Dcp2 Pou3f1 Lipg Samd3 Spn Mlph Ms4a4b Gm6793 Cfb Gbp3
Ap1s3 Ifit2 Prf1 Lif Samd9l Igtp Serpinb1b Itgal Ism1 Parp14 Ifi208 Apol9b Aldh1a3 Bambi Cd72 Cemip Isg15 Tmem202 Adamts20 Oasl2 Ccl21d Ly6e Gm11627 Gbp8 Uba7
Card11 Iigp1c Ifi204 Klhl29 Hsh2d Adgre4 Utp20 Ifit3b Slc13a3 Sirpb1a Klri2 Zfp455 Eif2ak2 Col2a1 Xaf1 Sprr2a2 Apol9a Dhx58 Lgals3bp Gm12185 Ppp4r4 Oas3 Nectin4 Gask1b Ccl5
Ifi206 Themis2 Etv6 Gdf6 Tgtp2 Dio3 Dcun1d4 Helz2 H2-K1 Mylk2 Dtx3l Ltbp2 Ifit3 Apln Znfx1 H2-T24 H2-T22 Slc7a5 Klrd1 Plac8 Ccr7 H2-Q7 Krt18 Flt3 Irgm1
